Set: AE-06-FY47_0.1uM
Species: Homo sapiens
Database: Harmonizome dataset NIBR DRUG-seq U2OS MoA Box Gene Expression Profiles
Description: Dose=0.1uM, Xamoterol, ADRB1 agonist targeting ADRB1 (Novartis, 155774)
Link: https://pubchem.ncbi.nlm.nih.gov/compound/155774
Set type: drug perturbation
Association: gene-drug perturbation associations by differential expression of gene following drug perturbation
Measurement: gene expression by RNA-seq

Increased expression (69):
- FKBP1A (FKBP prolyl isomerase 1A)
- VIM (vimentin)
- LGALS3BP (galectin 3 binding protein)
- LSM7 (LSM7 homolog, U6 small nuclear RNA and mRNA degradation associated)
- MYL6 (myosin light chain 6)
- THOC6 (THO complex subunit 6)
- VAPA (VAMP associated protein A)
- SCARA3 (scavenger receptor class A member 3)
- RPL18 (ribosomal protein L18)
- PGP (phosphoglycolate phosphatase)
- GAPDH (glyceraldehyde-3-phosphate dehydrogenase)
- RPL18A (ribosomal protein L18a)
- RHOG (ras homolog family member G)
- TNNI3 (troponin I3, cardiac type)
- UQCRQ (ubiquinol-cytochrome c reductase complex III subunit VII)
- LGALS1 (galectin 1)
- TRAP1 (TNF receptor associated protein 1)
- RPL28 (ribosomal protein L28)
- EIF3K (eukaryotic translation initiation factor 3 subunit K)
- RPS28 (ribosomal protein S28)
- PSMB5 (proteasome 20S subunit beta 5)
- KRT81 (keratin 81)
- ATG4B (autophagy related 4B cysteine peptidase)
- NDUFA11 (NADH:ubiquinone oxidoreductase subunit A11)
- PKIG (cAMP-dependent protein kinase inhibitor gamma)
- ZNF740 (zinc finger protein 740)
- TAGLN (transgelin)
- RPS21 (ribosomal protein S21)
- NDUFS4 (NADH:ubiquinone oxidoreductase subunit S4)
- SELENOW (selenoprotein W)
- FES (FES proto-oncogene, tyrosine kinase)
- PFN1 (profilin 1)
- RPS5 (ribosomal protein S5)
- ATP5F1E (ATP synthase F1 subunit epsilon)
- VPS28 (VPS28 subunit of ESCRT-I)
- C19orf33 (chromosome 19 open reading frame 33)
- MRPL4 (mitochondrial ribosomal protein L4)
- SKP1 (S-phase kinase associated protein 1)
- PIH1D1 (PIH1 domain containing 1)
- PLCB3 (phospholipase C beta 3)
- ZMPSTE24 (zinc metallopeptidase STE24)
- MYL12B (myosin light chain 12B)
- NXT1 (nuclear transport factor 2 like export factor 1)
- CLTB (clathrin light chain B)
- TUBB (tubulin beta class I)
- HSPB1 (heat shock protein family B (small) member 1)
- ATOX1 (antioxidant 1 copper chaperone)
- MCM5 (minichromosome maintenance complex component 5)
- SNRPA (small nuclear ribonucleoprotein polypeptide A)
- TINAGL1 (tubulointerstitial nephritis antigen like 1)
- EIF5AL1 (eukaryotic translation initiation factor 5A like 1)
- CPNE2 (copine 2)
- CADM4 (cell adhesion molecule 4)
- PPP4C (protein phosphatase 4 catalytic subunit)
- EIF2S1 (eukaryotic translation initiation factor 2 subunit alpha)
- MAPK12 (mitogen-activated protein kinase 12)
- YIF1A (Yip1 interacting factor homolog A, membrane trafficking protein)
- SCO2 (synthesis of cytochrome C oxidase 2)
- PRRX2 (paired related homeobox 2)
- STOML2 (stomatin like 2)
- COXFA4 (cytochrome c oxidase associated subunit FA4)
- CCNI (cyclin I)
- LMNA (lamin A/C)
- TRAPPC2L (trafficking protein particle complex subunit 2L)
- RPS13 (ribosomal protein S13)
- TNNT1 (troponin T1, slow skeletal type)
- PAFAH1B3 (platelet activating factor acetylhydrolase 1b catalytic subunit 3)
- SNRPB (small nuclear ribonucleoprotein polypeptides B and B1)
- RPS29 (ribosomal protein S29)

Decreased expression (109):
- DHRS2 (dehydrogenase/reductase 2)
- IGBP1 (immunoglobulin binding protein 1)
- CENPT (centromere protein T)
- GNPAT (glyceronephosphate O-acyltransferase)
- REEP5 (receptor accessory protein 5)
- UBXN2A (UBX domain protein 2A)
- ANKLE2 (ankyrin repeat and LEM domain containing 2)
- OGFOD3 (2-oxoglutarate and iron dependent oxygenase domain containing 3)
- FAF2 (Fas associated factor family member 2)
- CCDC43 (coiled-coil domain containing 43)
- WTIP (WT1 interacting protein)
- HSPA8 (heat shock protein family A (Hsp70) member 8)
- CNNM3 (cyclin and CBS domain divalent metal cation transport mediator 3)
- SARAF (store-operated calcium entry associated regulatory factor)
- GMPPB (GDP-mannose pyrophosphorylase B)
- HMGB3 (high mobility group box 3)
- TXNL4A (thioredoxin like 4A)
- CCDC3 (coiled-coil domain containing 3)
- PIMREG (PICALM interacting mitotic regulator)
- SLC1A4 (solute carrier family 1 member 4)
- ARHGEF10L (Rho guanine nucleotide exchange factor 10 like)
- ZNF451 (zinc finger protein 451)
- RABEP1 (rabaptin, RAB GTPase binding effector protein 1)
- MIEF2 (mitochondrial elongation factor 2)
- FAM162A (family with sequence similarity 162 member A)
- CNDP2 (carnosine dipeptidase 2)
- YKT6 (YKT6 vesicular SNARE protein)
- LARP6 (La ribonucleoprotein 6, translational regulator)
- GATAD1 (GATA zinc finger domain containing 1)
- S100A4 (S100 calcium binding protein A4)
- TMEM39B (transmembrane protein 39B)
- SNRPC (small nuclear ribonucleoprotein polypeptide C)
- PTTG1IP (PTTG1 interacting protein)
- GMEB2 (glucocorticoid modulatory element binding protein 2)
- SH3BP4 (SH3 domain binding protein 4)
- OS9 (OS9 endoplasmic reticulum lectin)
- ATP8B2 (ATPase phospholipid transporting 8B2)
- NME1-NME2 (NME1-NME2 readthrough)
- YPEL1 (yippee like 1)
- CHFR (checkpoint with forkhead and ring finger domains)
- FBXO7 (F-box protein 7)
- HNRNPA2B1 (heterogeneous nuclear ribonucleoprotein A2/B1)
- TOP2A (DNA topoisomerase II alpha)
- SRSF4 (serine and arginine rich splicing factor 4)
- TMEM259 (transmembrane protein 259)
- RNPEPL1 (arginyl aminopeptidase like 1)
- NOTCH2 (notch receptor 2)
- AMFR (autocrine motility factor receptor)
- NOTCH3 (notch receptor 3)
- EIF2B1 (eukaryotic translation initiation factor 2B subunit alpha)
- ANP32E (acidic nuclear phosphoprotein 32 family member E)
- PDCD2 (programmed cell death 2)
- ETFA (electron transfer flavoprotein subunit alpha)
- RNFT2 (ring finger protein, transmembrane 2)
- NFKB1 (nuclear factor kappa B subunit 1)
- TRO (trophinin)
- ID1 (inhibitor of DNA binding 1)
- RNF8 (ring finger protein 8)
- SEC14L1 (SEC14 like lipid binding 1)
- NCBP2AS2 (NCBP2 antisense 2 (head to head))
- NFYA (nuclear transcription factor Y subunit alpha)
- ACSF3 (acyl-CoA synthetase family member 3)
- LARP1 (La ribonucleoprotein 1, translational regulator)
- MED13 (mediator complex subunit 13)
- CMC4 (C-X9-C motif containing 4)
- DUSP11 (dual specificity phosphatase 11)
- LPCAT3 (lysophosphatidylcholine acyltransferase 3)
- UBE2H (ubiquitin conjugating enzyme E2 H)
- BAG2 (BAG cochaperone 2)
- PIGBOS1 (PIGB opposite strand 1)
- DCAF16 (DDB1 and CUL4 associated factor 16)
- SAE1 (SUMO1 activating enzyme subunit 1)
- RAB11FIP4 (RAB11 family interacting protein 4)
- GUSB (glucuronidase beta)
- IRF2BP2 (interferon regulatory factor 2 binding protein 2)
- TSLIG3B (tRNA splicing ligase complex subunit 3B)
- MAST2 (microtubule associated serine/threonine kinase 2)
- ITM2C (integral membrane protein 2C)
- AGO1 (argonaute RISC component 1)
- SUOX (sulfite oxidase)
- HNRNPDL (heterogeneous nuclear ribonucleoprotein D like)
- NDUFAF8 (NADH:ubiquinone oxidoreductase complex assembly factor 8)
- GNAS (GNAS complex locus)
- DNAJB6 (DnaJ heat shock protein family (Hsp40) member B6)
- RAI1 (retinoic acid induced 1)
- ANAPC7 (anaphase promoting complex subunit 7)
- AK5 (adenylate kinase 5)
- ESYT1 (extended synaptotagmin 1)
- IMMT (inner membrane mitochondrial protein)
- GOLGB1 (golgin B1)
- BOLA1 (bolA family member 1)
- CASKIN1 (CASK interacting protein 1)
- TAOK2 (TAO kinase 2)
- APEX1 (apurinic/apyrimidinic endodeoxyribonuclease 1)
- TOR3A (torsin family 3 member A)
- SIAH2 (siah E3 ubiquitin protein ligase 2)
- KDELR2 (KDEL endoplasmic reticulum protein retention receptor 2)
- ENSA (endosulfine alpha)
- ESS2 (ess-2 spliceosome associated protein)
- CUL9 (cullin 9)
- CLSTN1 (calsyntenin 1)
- NDC1 (NDC1 transmembrane nucleoporin)
- LRRC59 (leucine rich repeat containing 59)
- ARHGEF40 (Rho guanine nucleotide exchange factor 40)
- EEF1A1 (eukaryotic translation elongation factor 1 alpha 1)
- CNBD2 (cyclic nucleotide binding domain containing 2)
- EIF2D (eukaryotic translation initiation factor 2D)
- ARL4C (ARF like GTPase 4C)
- CLTC (clathrin heavy chain)
